Gene set: Salmeterol Roflumilast N-Oxide Rno GSE126981 1
Species: Homo sapiens
Database: Enrichr library RNAseq Automatic GEO Signatures Human
Study: GSE126981
Set type: genes differentially expressed between conditions of a GEO RNA-seq study

Up-regulated or higher (250):
AC006449.1, AC006449.2, AC009950.1, AC018755.16, AC026348.1, AC096949.1, AC245100.1, ACKR3, ADAM8, ADGRE2, AGBL2, AGPAT4, AHR, AKAP12, AMACR, ANKRD20A3P, ANKRD23, AP1AR, AREG, ARHGAP15, ARHGAP30, ARID5B, ARL5B, ASPA, ATE1,
AVPI1, BCL7A, BDNF, BORCS7-ASMT, BTBD8, C17orf107, C22orf39, C3orf70, CATSPERG, CCDC78, CCL2, CD200, CD34, CD55, CEBPA, CEBPD, CFAP251, CH507-42P11.8, CHMP1B, CHST9, CHSY1, CITED4, CLCN2, CLDN1, CPEB4,
CREB3L2, CSNK1E, CTAGE4, CTD-3138B18.4, CTTNBP2NL, CYP26B1, CYP2D6, DDIT4, DEPDC4, DEPDC7, DFFB, DMBT1, DPP6, DUSP1, DUSP8, EDNRA, EEF1DP3, EGR2, EME2, EPGN, EXOC3L1, FAM133B, FAM156B, FAM218A, FBXW4P1,
FGD2, FGD6, FGF9, FJX1, FLT3LG, FOSL2, FOXC1, FRAT1, GALNT4, GAS1, GBA1LP, GCOM1, GFI1B, GGN, GLUD1P3, GMEB1, GRAMD4P3, GTF2H2C, GTF2IP7, H4C14, HAMP, HEG1, HERPUD1, HLA-F, HLA-V,
HNMT, HNRNPA3P6, HPDL, IGFL4, IL11, IL1RAP, IL24, INHA, INPP5E, IRS1, IRX1, IRX2, ITPKB, ITPRIP, KCNMB1, KIT, KRT17, LAMTOR2, LASP1NB, LATS2, LHFPL6, LMO3, LOC102724594, LURAP1L, MAFF,
MAP1LC3A, MAP3K1, MARCHF10, MCRIP2, MED12L, MEF2D, MEGF9, MINDY2, MKX, MTAP, NEDD9, NKX6-1, NME7, NNMT, NR3C1, NR4A1, NR4A2, NR4A3, NUAK2, ONECUT3, OPN1SW, OTUD1, PCDHAC2, PCDHB1, PCDHGA4,
PDE4B, PDE4D, PDE7A, PER1, PFN4, PGCKA1, PHLDA3, PKD2L2, PLEKHA2, PLK3, PLPP3, POLR2J4, POMZP3, PPM1D, PPP1R3C, PRRG1, PTAFR, PTGES3L-AARSD1, RAP1GAP2, RASA4DP, RBM44, RBM7, REL, RHOB, RHOF,
RIMBP3, RND3, RNF121, RNF19A, RNF217, RP1-34B20.21, RP11-175P13.3, RP11-196G11.1, RP11-23J9.7, RP11-290H9.2, RP11-309L24.4, RP11-435I10.4, RP11-512F24.1, RP11-574K11.31, RP11-762H8.2, RP9, RPL14P1, RPL4P4, S1PR1, SAV1, SCAND2P, SETBP1, SGK1, SIAH2, SIPA1L2,
SKIDA1, SKOR1, SLC12A5, SLC14A2, SLC2A3, SLC30A4, SLC35E2A, SLC38A2, SLC39A10, SLC5A2, SLC60A2, SLC9A9, SLC9B1, SLFNL1, SMAD2, SMN1, SNRK, SOCS3, SPINK9, STARD10, STARD5, STEAP4, STXBP5, SUGT1P1, TBC1D22B,
TCF21, TENT5C, TFAP2A, TFPI2, TM4SF1, TMF1, TNFRSF19, TPI1P1, TRIB1, TSC22D1, TUBA8, UCN, VWA5B2, WNT5A, XIAP, XXBAC-BPG246D15.9, ZBTB8OSP2, ZDHHC15, ZNF177, ZNF331, ZNF462, ZNF490, ZNF581, ZNF620, ZNF81

Down-regulated or lower (250):
AC141586.5, ACP7, ACTG1P10, ACVR1C, ADTRP, AHDC1, ALDH1A2, AMPH, ANKLE1, AP000350.10, APLF, APRT, ARB2A, ARPC4-TTLL3, ATP5MC1P4, ATXN7L2, BATF2, BET1L, BEX2, BTBD8, C11orf68, C11orf71, C1QTNF3-AMACR, C20orf144, CACNA1A,
CALHM5, CATSPER3, CCAR2, CCDC116, CCDC144BP, CCDC71, CDC42BPG, CDC42EP5, CDCA2, CDH8, CDHR2, CDK12, CDK20, CELF4, CEP85, CFAP58, CFAP68, CGAS, CHCHD10, CIPC, CLEC7A, COLGALT2, CPSF6, CSF1, CTD-2192J16.20,
CTD-2206N4.4, CTD-2207O23.10, CTD-2545G14.7, DDX11L2, DISP3, DLL1, DNAAF5, DND1P1, DPH3, DTD2, DUS4L, EID2B, EMILIN1, F8A3, FAM156A, FAM161B, FAM187A, FAM86HP, FIGNL1, FLAD1, FO538757.1, FOXL1, FSAF1, GATD3, GFM1,
GLIS1, GPR160, GRAMD4P7, GTPBP10, H2AC11, H4C15, HCG4P5, HJURP, HMOX1, HNRNPA1P10, HSCB, HSPD1P11, HYAL3, HYLS1, ICAM2, IGSF9, INAVA, INCENP, INTS6L, INTS7, IPO8P1, JAK3, KAT14, KCNE1, KNSTRN,
KRTAP2-3, LRFN1, LRRC8E, LSP1, MED7, MEIS3P1, MFNG, MICOS10-NBL1, MIR1199, MRPS9, MSANTD2, MSX1, MUSK, MYEOV, NBPF12, NDST2, NEGR1, NPIPA8, NPIPB3, NPRL2, NTAQ1, NUCLEOLINP1, NUDT17, NUTM2A, NUTM2E,
OXLD1, OXSM, PARP15, PCDHGB3, PCDHGC4, PDE8A, PDHX, PEX11A, PEX14, PHEX, PHF19, PID1, PIK3IP1, PINLYP, PLAC1, PLK1, POC1B-GALNT4, POT1, PPFIA4, PPL, PWWP2A, RACGAP1, RBFA, RBM12B, RBP7,
RFWD3, RFX2, RIBC1, RNASEH2B, RNF122, RP1-27O5.3, RP11-113I24.1, RP11-124D2.7, RP11-15J10.1, RP11-163E9.2, RP11-286N22.8, RP11-298I3.5, RP11-305M3.2, RP11-463D19.2, RP11-468E2.1, RP11-514P8.6, RP11-544O24.2, RP11-561B11.2, RP11-603J24.9, RP11-62J1.3, RP3-461F17.3, RPL23AP7, RPL7P1, RPL7P9, SACK1D,
SACM1L, SAG, SAP130, SAYSD1, SCLY, SEPSECS, SEZ6, SFR1, SFSWAP, SHLD2P3, SIPA1, SLC44A5, SLFN12, SMARCC1, SMG1P5, SMIM10, SMN2, SNX15, SOCS1, SOX13, SP140L, SPIB, SPSB3, SRGAP2D, STYX,
TBC1D3, TBC1D3I, TBX18, TBXAS1, TCAF1P1, TMC2, TMEM191C, TMEM230, TMEM236, TMSB4Y, TMX2-CTNND1, TNFRSF8, TNS1, TOX2, TPRN, TRIM32, TRIM59, TRMT10C, TRPM4, TRPV3, TSLIG1, TSPOAP1, UBA1, UPK3B, UPK3BL1,
USP27X, UTS2B, VASP, VIM, VPS36, WDR73, WTAP, ZCCHC10, ZCWPW2, ZFP82, ZMYM6, ZNF133, ZNF311, ZNF33B, ZNF385D, ZNF460, ZNF518B, ZNF559-ZNF177, ZNF569, ZNF595, ZNF598, ZNF625-ZNF20, ZNF816, ZSCAN26, ZSWIM1
